Silenced gene: IRF2BPL
Species: Homo sapiens
Database: CM4AI KOLF21J CRISPRi Gene Perturbation Atlas, Harmonizome

Up-regulated genes (239):
ZNF556, VAV1, KIF4B, NMUR2, TMIGD2, POLR1E, C11orf86, APOL2, TTC24, DERPC, FOXE3, TEKT5, SPSB4, RNF187, WASHC2C, HTD2, TPD52L2, CLEC4F, NPIPB7, TCP11, KLF1, CST1, ABCG5, TMEM275, LRRIQ4,
MYC, ZNF132, CYP26B1, ULK1, TBC1D26, R3HCC1L, PCMTD2, PCDH11X, PCDHGA12, TYROBP, SHISA3, CSAG3, LHX3, ASTL, TUBB8, CIMAP1D, MYH7B, NKIRAS2, SPDEF, SAMD9, ELSPBP1, ATP2C2, ENTPD8, FHL3, ATF5,
MYZAP, CRYBA1, LMOD2, TGM7, SVOP, CD93, WNT4, FAM186A, ATP6V0D2, NPIPB9, C8orf48, CYLC1, POP7, SAT2, AGBL4, BSCL2, LIMA1, SOHLH1, CHRNA10, KLK6, FOXF2, GSTT2, PALMD, PCDHB1, CEBPD,
THEMIS, OOSP4B, GOLGA8M, MSLN, TAMALIN, PDE7B, HSDL1, GPR83, ZNF835, TAL2, TPTE, SMIM31, MAGEC3, OR5AN1, TNNI1, VEGFA, TVP23C, A3GALT2, RHCG, CARNS1, CCN3, C2CD4D, NYX, HIGD2B, PIN1,
EPM2A, MAPK13, TRAF2, THAP2, PLEK, ZKSCAN1, ADGRF3, C20orf144, NHERF4, KLK2, CRYGA, SPDYE9, VXN, GJD3, PRKAB2, ABCD2, RRAGD, SHE, SP110, DCLK2, ALPL, NOTCH2NLR, MMEL1, TMEM191B, HMGCS2,
TXNL4B, SPINK2, ZNF827, LRRC55, LIN28A, PPP1R14B, PLPP4, LY9, SAA4, ZNF787, PRB4, CIMIP6, GFAP, HAO2, MTG1, RFWD3, NAA11, TBX20, CFB, CTSC, BANK1, HMGCLL1, STC2, COTL1, GLOD5,
OSR2, MS4A6E, ASAH1, SCT, LYZL6, MYO10, TRIM6, F7, PDIA2, GML, CENPB, DLX4, CKS2, NPAT, LY6L, SOAT2, SIPA1, OSTC, MED29, BIN2, SATB2, CLXN, EDRF1, RNF39, UBE2U,
GOLGA6B, MTNR1B, AMBP, MYBPHL, IGFBP2, SELP, CDX4, SERPINC1, SGTB, AKR1B15, CRH, CREG2, IFNE, UCP1, CSF3R, EFCAB9, LCNL1, C17orf107, CCDC17, ANKRD61, KCNJ5, UTP25, UQCRB, AOC1, CLEC5A,
AMER2, ZNF215, HLA-DMB, SNTN, MZB1, FHL5, LRTM3, ATP13A5, WFIKKN1, CFI, SLC6A16, ASXL3, TRIM72, OR6F1, HTRA3, CCL25, SCN2B, SOWAHB, OR2AJ1, MLN, CYP2C19, TMEM63C, TNFRSF6B, SCPPPQ1, GNGT2,
PNLDC1, ULBP3, TAOK3, VCX3A, TMPRSS11D, UNC5B, SMIM5, FMR1NB, PRDM13, NR0B1, POTEE, CBLN3, PDC, CEP72
